BF-02-QT56_0.1uM
Homo sapiens, Harmonizome dataset NIBR DRUG-seq U2OS MoA Box Gene Expression Profiles

Dose=0.1uM, Doxifluridine, Pyrimidine Antagonists;Thymidylate Synthase Inhibitors;Apoptosis Inducers targeting TYMS (Novartis, 18343)

Link: https://pubchem.ncbi.nlm.nih.gov/compound/18343
Set type: drug perturbation
Association: gene-drug perturbation associations by differential expression of gene following drug perturbation
Measurement: gene expression by RNA-seq

Increased expression (2):
- PPDPF (pancreatic progenitor cell differentiation and proliferation factor)
- CCT7 (chaperonin containing TCP1 subunit 7)
